CPC005 A549 24H-ethopropazine hydrochloride-10.0
Homo sapiens, Enrichr library LINCS L1000 Chem Pert

Set type: genes differentially expressed after treatment with a drug or compound
Resource: https://clue.io/

Up-regulated or higher (59):
- AMOT (angiomotin)
- ANKRD12 (ankyrin repeat domain 12)
- ARHGAP12 (Rho GTPase activating protein 12)
- ARHGAP28 (Rho GTPase activating protein 28)
- ARHGDIA (Rho GDP dissociation inhibitor alpha)
- BATF (basic leucine zipper ATF-like transcription factor)
- BTF3P11 (basic transcription factor 3 pseudogene 11)
- CA12 (carbonic anhydrase 12)
- CACNB2 (calcium voltage-gated channel auxiliary subunit beta 2)
- CALM1 (calmodulin 1)
- CASP6 (caspase 6)
- CBFA2T2 (CBFA2/RUNX1 partner transcriptional co-repressor 2)
- CD3G (CD3 gamma subunit of T-cell receptor complex)
- CD4 (CD4 molecule)
- CD81 (CD81 molecule)
- CHRDL1 (chordin like 1)
- CIZ1 (CDKN1A interacting zinc finger protein 1)
- CLN3 (CLN3 lysosomal/endosomal transmembrane protein, battenin)
- CLTA (clathrin light chain A)
- CR2 (complement C3d receptor 2)
- CTTN (cortactin)
- DDX4 (DEAD-box helicase 4)
- DICER1 (dicer 1, ribonuclease III)
- DLGAP1 (DLG associated protein 1)
- DLGAP4 (DLG associated protein 4)
- DSG2 (desmoglein 2)
- EP300 (EP300 lysine acetyltransferase)
- FBXO11 (F-box protein 11)
- FERMT2 (FERM domain containing kindlin 2)
- FICD (FIC domain protein adenylyltransferase)
- GGCX (gamma-glutamyl carboxylase)
- GHR (growth hormone receptor)
- GINS2 (GINS complex subunit 2)
- GMNN (geminin DNA replication inhibitor)
- GNB5 (G protein subunit beta 5)
- GNG5 (G protein subunit gamma 5)
- HEXIM1 (HEXIM P-TEFb complex subunit 1)
- HTR3A (5-hydroxytryptamine receptor 3A)
- ICA1 (islet cell autoantigen 1)
- ITGBL1 (integrin subunit beta like 1)
- KCNK15 (potassium two pore domain channel subfamily K member 15)
- KDM3A (lysine demethylase 3A)
- LGI2 (leucine rich repeat LGI family member 2)
- LGR4 (leucine rich repeat containing G protein-coupled receptor 4)
- LHX1 (LIM homeobox 1)
- LMX1B (LIM homeobox transcription factor 1 beta)
- MAP2K2 (mitogen-activated protein kinase kinase 2)
- MARS1 (methionyl-tRNA synthetase 1)
- MEIS3P1 (Meis homeobox 3 pseudogene 1)
- MTMR7 (myotubularin related protein 7)
- NAXD (NAD(P)HX dehydratase)
- NBR1 (NBR1 autophagy cargo receptor)
- NCR3 (natural cytotoxicity triggering receptor 3)
- NOTCH1 (notch receptor 1)
- NRF1 (nuclear respiratory factor 1)
- PIGF (phosphatidylinositol glycan anchor biosynthesis class F)
- PRR16 (proline rich 16)
- PTPRF (protein tyrosine phosphatase receptor type F)
- RIPOR1 (RHO family interacting cell polarization regulator 1)

Down-regulated or lower (74):
ABCC8, ACAA2, ADM, ADRA1A, AFF1, AHNAK, AK2, APBA1, AQP1, ARIH1, BCKDK, BGN, BMP10, C1orf35, CCDC186, CCL19, CCND2, CCR2, CD86, CDV3, CEP85, CGGBP1, CHD8, CIDEB, CLDN15,
CLDN7, COL8A1, CPN2, CRTC3, CRY2, CYP51A1, DENR, DHRS2, DMWD, DNASE1L1, DYRK1A, EBAG9, EHD1, EPOR, ERAP1, ERG, FUBP1, GIPR, GRM5, H4C4, HADHA, HHEX, HOXA11, IL16, KAZALD1,
LAMC3, NRXN2, OGT, OSGIN1, PAPPA2, PLEKHH3, PLXDC1, PLXNA1, POU3F2, PRKAR1A, RFPL2, RNASEH2A, SLC14A2, SLC30A10, SPPL2B, SSTR3, SZRD1, ZNF821, ZNF83, ZNF862, ZSCAN18, ZSCAN2, ZSWIM1, ZWINT
